Organism: Rattus norvegicus
Source: Enrichr library TG GATES 2020
Set type: genes differentially expressed in rat or human cells and tissues after a compound
Resource: https://toxico.nibiohn.go.jp/english/

Genes (160):
Acot2, Akap8l, Aldh1a1, Alg12, Amigo3, Anapc16, Arfgap3, Arl1, Armcx3, Atg13, Azin2, Bbs2, Bet1, Bmf, Bmyc, C5h1orf122, Ccdc25, Ccl21, Ccnd1, Cdk14, Cdkn1a, Chmp4c, Cilk1, Cnbp, Cnn3,
Cobl, Copg1, Coq8a, Creld2, Dact2, Dhdds, Dnajb11, Dnajb9, Drgx, Dusp1, Edem2, Eef1akmt2, Efna1, Erp44, Fam184a, Fbxo46, Fkbp11, Foxa1, Foxa3, Fzd1, Gadd45a, Ggct, Glcci1, Gmppb, Gosr2,
Gsta3, Hars1, Hdhd2, Hmgcs1, Hnrnpu, Hspa13, Hyou1, Idi1, Ift20, Igfbp2, Il1r1, Il33, Isoc1, Jpt2, Jun, Lgalsl, LOC100910424, LOC100912093, LOC102547700, LOC134484068, Lsm8, Manf, Mgat2, Mt2, Mthfr,
Mup4l1, NAIP3, Nars1, Nfe2, Nudcd1, Nus1, Obp3, Ogt, Ostn, Pdlim1, Pira2, Plaa, Plpp5, Pnn, Poteml2, Ppcs, Ppp2r2b, Ptpn21, Pycr2, Qpctl, Rad23a, Rbm39, Rcan2, RGD1559600, Rhbdd1,
Rint1, Rnf8, Sash1, Scfd1, Sec22b, Sec23b, Sec24d, Selenok, Selenos, Serp1, Sgsm3, Sh3bgrl, Shld2, Sin3a, Slc22a8, Slc30a1, Slc30a7, Slc35b1, Slc35b4, Slc35e1, Slc38a3, Slc39a10, Slc39a7, Ca1, Slc44a1,
Slc4a1, Smco4, Smim14, Sqle, Srp19, Srp54a, St6galnac4, Stx18, Stx5, Swsap1, Synpo, Tasp1, Tbccd1, Tbl2, Tmed3, TMEM167, Tmem248, Tmem98, Tomm5, Trabd, Trib3, Uba5, Ufl1, Ufm1, Ugt2b1,
Vav2, Wipi1, Xpnpep2, Xrcc4, Yipf3, Yipf5, Zcchc9, Zfp207, Zfp496, Znrf1

Gene list: 6hr penicillamine
